Organism: Rattus norvegicus
Source: Enrichr library TG GATES 2020
Set type: genes differentially expressed in rat or human cells and tissues after a compound
Resource: https://toxico.nibiohn.go.jp/english/

Genes (263):
Prkab1, Gkap1, Kdsr, Armcx4, Gadd45a, Lpin2, Ier3, Mapkapk3, Rapgef4, Myadm, Zfp800, Rassf8, Slc30a10, Pf4, Zbtb1, Clec2d2l2, Proser2, Abtb3, Pmepa1, Rab22a, Galnt11, Vasn, Htatip2, Cdc50b, Zfp770,
Tbc1d9, Tmem11, Srxn1, Lrrfip1, Fdx2, Asph, Uri1, Card10, Gck, Nfat5, Id4, Zmynd8, Mmgt1, Slc46a3, Pard3, Dact1, Sorl1, P2ry2, Tardbp, Tnfaip3, Cblb, Nceh1, Ip6k2, LOC102549203, Glrx,
Hmgcs1, Casp4, Enc1, Syne1, Tnfaip2, Ppp2r5e, Marveld1, Ubr2, Xbp1, Rnf169, Alg12, Epb41l5, Atrn, Cux2, Tent4a, Cyp3a23-3a1, Klf9, Pkdcc, Gstt3, Etfrf1, Pabpc1l2a, Plec, Zfp655, Etnk1, Gldc,
Oxr1, Gnl2, Ca3, Fbxl17l1, Slc22a8, Afg2a, Nat8, Hnrnpu, Pdp2, Slc16a1, Fabp5, Nxt2, Tor1aip2, Hamp, Gprc5c, Morc4, Unc5cl, GM20498, Taf11l1, LOC102546572, Chmp4c, Gsta3, Bfar, Nr0b2, Lyst,
Ccdc125, Atxn2, Lratd2, Sgpl1, Inhba, Klhl7, Dcp2, Bltp1, Hsdl2, Mical2, Pacsin2, Myo6, Ppm1k, Pcp4l1, Hsph1, Ncald, Optn, Atg4d, Plin2, Csrp2, Gstm3, Fzd4, Cyp7a1, Utp18, Socs2,
Csnk1d, C1h19orf12, Foxo1, Zng1a, Atxn1l, Abhd2, Adh7, Ppp1r3b, Pkp4, Cflar, Rbfox2, Cd163, Resp18, Zfc3h1, Tex2, Pcsk9, Trim2, Cinp, Mal2, Tlr8, Wipi2, Acly, Heca, Daam1, Eif5b,
Hykk, Rrs1, Trim24, Fam89a, Efna5, Mknk2, Lyrm9, Golim4, Ctsl, Tbl1xr1, Wsb1, Hnrnpdl, Arid2, Alas2, Slc26a8, Pik3c2a, Stbd1, B4galnt1, Fam111a, Klf12, Amotl2, Fgfr3, Bcl2l11, Tead1, Oplah,
Ppp4r2, Mef2c, Ak4, Pdcl3, Rcan1, Agpat3, Rogdi, Sun2, Tmem39a, Ccnd1, Rc3h1, Cxcl12, Ptpdc1, Mkrn1, Il6st, CRXOS, Nfil3, Pitpnc1, Alas1, Tnfaip8l1, Psmd9, Bbs5, Rb1, Ugt2b1, Onecut2,
Gpcpd1, LOC100910424, Chd3, Tmcc3, Plxna2, Itgb5, Map2k6, Ralgps2, Mcm10, Arhgap35, Fchsd2, Foxp1, Pik3c2g, Sltm, Fitm2, Rtn4rl1, Ppm1l, Med13l, Alpl, Chic1, Hsd17b7, Gch1, Cdc42ep4, Hectd1, Cgnl1,
Cyp26b1, Smim22, Mnd1, Nfkbiz, Golm1, Tcf7l2, Abhd13, Cirbp, Cpap, Glyctk, Cavin3, Ggct, Lox, Aldh1a1, Mdm2, Atf4, Ddx17, Arhgef19, Vav2, Ubash3a, Plk2, Chn2, Zfand2a, Myo18a, Ppp2r1b,
Il1a, Igip, P2rx7, Pde4dip, Atp2a2, Serinc5, Siglecf, Prr15, Bpgm, Nup205, Zfp467, LOC102550606, Ptprm

Gene set: 6hr phenobarbital
